Gene list: cellular phase chronic idiopathic myelofibrosis 8106 human GSE3410 sample 460
Species: Homo sapiens
Database: Enrichr library Disease Perturbations from GEO
Study: GSE3410
Set type: genes differentially expressed in disease samples or models against controls
Resource: http://www.ncbi.nlm.nih.gov/geo/

Up-regulated or higher (382):
ABCC1, ABCC4, ACTR10, ADAR, ADGRG1, ADGRG6, AHNAK, AIF1, AKR1C3, ALDH1A1, ANGPT1, ANKRD28, ANP32B, ANXA1, ANXA2, ANXA4, ARFGAP2, ARGLU1, ARHGAP15, ARHGAP22, ARHGDIB, ARHGEF3, ARHGEF6, ARL6IP5, ARL8B,
ARMCX6, ARPC5, ARRB1, ATP1B1, ATP5F1A, ATP5F1C, ATP6AP1, ATP6V1F, ATP6V1G1, ATP8B4, BEX1, BEX3, BEX4, BIRC2, BNIP3L, BST2, BTN3A2, C11orf21, CALCOCO1, CAMLG, CAPNS1, CAPRIN1, CCNB1IP1, CCND2, CCNG1,
CCNI, CCT4, CD164, CD34, CD37, CD44, CD52, CD63, CD9, CELF2, CERS2, CHST12, CISH, CLEC2B, CLIC1, CNIH1, CREG1, CRHBP, CSDE1, CSF2RB, CTDSP2, CYB5R3, CYFIP1, CYTL1, DAPK1,
DDX17, DENND5A, DEPTOR, DGKZ, DLK1, DPH5, DPYSL2, DYNLT1, EEF2, EGFL7, EIF1, EIF3CL, EIF3D, EIF3E, EIF3H, EIF4A2, ELF1, ELMO1, EMP3, EPM2AIP1, ERMP1, ESYT1, ETHE1, ETS2, EXOC1,
FADS2, FAM117A, FAM30A, FAM8A1, FAU, FCER1A, FDFT1, FHL1, FXYD5, GABARAPL2, GAS2, GATA2, GIMAP6, GLYR1, GMFG, GNA15, GOLGA8A, GOLGA8B, GOLGA8H, GOLPH3L, GPBP1L1, GPSM3, GSE1, GTF2IP1, GUCY1A1,
GUCY1B1, H1-0, H1-2, H2AC19, H2AC25, H2AC6, H2BC12, H2BC12L, H2BC21, H2BC8, HADHB, HCLS1, HERC2P9, HHEX, HIF1A, HINT1, HLA-A, HLA-B, HLA-C, HLA-DMA, HLA-DPA1, HLA-DPB1, HLA-DQA1, HLA-DRA, HLA-DRB1,
HLA-DRB5, HLA-E, HLA-F, HLA-G, HLA-J, HNRNPA1, HNRNPA1P10, HOPX, HOXA5, HOXA9, HPCAL1, HSD17B11, HSD17B12, HSP90AB1, HSPA1A, HSPB1, ICAM2, ICAM3, IFI16, IFI44L, IFITM1, IFITM2, IFITM3, IL1B, IQGAP2,
IRF9, ITGA5, ITM2A, ITM2B, KDM5B, KHDC4, KRT18, LAPTM4A, LAPTM4B, LEPROT, LETMD1, LGALS1, LIMS1, LIPA, LMBRD1, LMO2, LRBA, LSM7, LST1, LTA4H, LUC7L3, LY6E, LYL1, LYN, MACF1,
MACROH2A1, MAN2A2, MAT2B, MBOAT7, MEIS1, MEST, MLC1, MLLT3, MMADHC, MMP2, MPP1, MRFAP1L1, MSN, MTCH1, MX1, MYC, MYCN, MYL12B, NACA, NAP1L3, NBPF10, NBPF14, NBPF15, NCF4, NCOA4,
NDUFA10, NDUFB5, NFE2, NFKBIA, NHERF1, NME1-NME2, NMI, NOP53, NOTCH2NLA, NPDC1, NPIPA1, NRIP1, NSA2, NYNRIN, OAZ1, OGT, OLA1, P2RX1, PABPC3, PACSIN2, PAPSS1, PARP4, PDCD10, PDGFC, PDLIM1,
PF4, PFDN5, PFKP, PHB2, PIEZO1, PIM1, PKD1P1, PLAAT4, PNRC1, PNRC2, PPBP, PRDX1, PRDX6, PRKACB, PRKCQ, PRSS21, PSMA1, PSMB9, PSMG2, PTDSS1, PTGS1, PTMAP5, PTPN6, PTPRC, PTTG1IP,
QARS, R3HDM4, RAB13, RAB8A, RABAC1, RAC2, RAP1A, RAP1B, REC8, RGPD8, RHOB, RHOG, RLIM, RPL10A, RPL11, RPL12, RPL15, RPL17, RPL21, RPL22, RPL24, RPL26, RPL27, RPL34, RPL36,
RPL36AL, RPS19, RPS20, RPS21, RPS25, RPS26, RPS27, RPS27A, RPS29, RPS3, RPS7, RPS8, RPS9, RSL24D1, RSRP1, RTN4, RTRAF, S100A10, SCRN1, SDCBP, SELENOP, SELL, SEPTIN2, SEPTIN6, SERPINB1,
SERPINB6, SERPING1, SF3B1, SH3BGRL3, SLA, SLC35E2B, SLC38A2, SNHG32, SNRPD2, SNX3, SNX5, SOCS2, SOD1, SORL1, SPATA20, SPINK2, STAT1, STAT3, SYPL1, TAGLN2, TALDO1, TARP, TGFB1, TIMP1, TKT,
TM9SF2, TMEM123, TMEM164, TMEM43, TNFRSF1A, TNS3, TOMM7, TPBG, TPP1, TPSAB1, TPSB2, TRAF5, TRGC2, TRIM22, TSC22D1, TUG1, TXNIP, UBE2E1, UBE2L6, UCHL1, UFC1, UQCRH, UXT, VIM, VPS35,
VPS51, VWF, XIST, ZBED5, ZFP36L2, ZMIZ1, ZYX

Down-regulated or lower (218):
UQCR10, NUSAP1, HSPA8, COX7B, IDH2, CEBPD, CCNB1, RNASE2CP, HMGN2, FOS, HNRNPA2B1, FKBP11, RPL28, AZU1, IRF8, SRGN, H2AZ1, MPO, CFAP20, MLEC, PTTG1, ACAT1, LY86, TUBA1B, TST,
PTPRE, NUTF2, CA2, TYMS, SEC61B, ATP1B3, RNASE6, BTG1, POMP, GPI, TFDP1, LOC728825, BLVRB, TMA7, NR4A2, CCNA2, GPX1, IRS2, ITGB3BP, PCNA, TUBB4B, SIK1, UQCRC1, GINS2, SLC25A5,
UBE2C, COX6A1, KLF4, CA1, VPREB3, RPS3A, UBC, IGLV1-44, HNRNPAB, UQCRQ, TMPO, PTPRO, PRG2, SNRPB, RPL30, SNRPD3, MS4A6A, NMU, AREG, ACTB, GINS1, P4HB, CDK4, CDC20, RPN2,
RPS18, FEN1, SRSF3, CRYBG1, MS4A3, PCCB, LRRC59, POLE2, POU2AF1, RPL13A, NDUFAB1, DUT, CSTA, SNRPF, DBI, NME1, AKAP12, RPL23A, RPL3, LDHA, CTSG, TDP1, HMGB1, HMMR, FOLR1,
COX6C, C1QBP, H3P6, KLF1, RPS28, HMGB2, RPL37A, ZWINT, PLAC8, CALM2, HBB, TNFAIP3, MCM3, CST7, PTMA, PPIA, GUSB, MCM5, VAMP8, DENND10, IGHG2, CFL1, MCM2, CDK1, CD24,
RACGAP1, TPX2, LBR, BLNK, CALR, VPREB1, CCNB2, MCM6, CKS1B, H4C3, TUBB, CDCA8, CKS2, TMED10, RPL32, RPA3, CYBA, PDE4B, RPL7A, PRC1, DLGAP5, CD48, FOSB, RPS15, RNASE3,
TOP2A, CXCL8, RGS2, PFN1, KPNA2, CYCS, MCL1, LSM3, YBX1, PGAM1, RPL19, MCM7, PDIA3, HNRNPA3, RGCC, GAPDH, TRA2B, ZFP36, CXCR4, MNDA, ATP5MF, RPL41, TUBA1C, PRTN3, OAT,
PDIA6, NREP, TRMT5, GLRX5, MPC2, GYPC, DTL, CENPU, DUSP1, NAA50, PSMB3, ELANE, GABARAP, CST3, RRM1, SAMHD1, RAN, RPS12, PPIB, HERPUD1, EIF5A, ADA2, PSMC3, TMSB4X, KCNE5,
IGLL3P, RNASE2, RRM2, PCLAF, EEF1A1, CDKN3, CLC, ASF1B, LYZ, HSPA5, PPP1R15A, DNTT, IGLL1, NME4, LOC100507328, TIPARP, RPS23, ODC1
